Organism: Homo sapiens
Source: Enrichr library L1000 Kinase and GPCR Perturbations
Set type: genes differentially expressed after knockdown, knockout, mutation or overexpression of the named gene
Resource: https://clue.io/

Up-regulated or higher (300):
CTDSP2 AP3S1 RND2 F2RL2 DHDDS SDS ZNF3 TTPAL MCAT TRIM52 PIK3R3 VPS16 SLC4A5 MRPL22 SLITRK2 UFD1 CFAP410 ATP6V1B1 LOXL1 CEBPD LOC157562 GPR4 CRCP NBR2 CDH22
KIAA0930 JHY TPST1 PPP6R2 MTMR8 MAP2K5 KLHL1 METTL5 COLQ FAM90A1 HCG9 PPARGC1A GNG13 KIF25 URB1 GAPDHS MOGAT2 LOC282997 MAP1A TF R3HCC1L RPL23AP7 PLA2G6 TBX5 EIF4A2
GHRHR SDHD TP53TG5 THNSL1 NECAB2 IREB2 WNT8B TBC1D17 TIAM1 HPS6 GPR137 OR10H1 S100A2 TCFL5 DKFZP434C153 MC3R RRP8 COPS5 OR2H1 OPRPN ESRRA LOC100131510 SEC61B NR2C2 ORC4
MAGEC2 RBPJL SYN3 LRRTM2 TOX4 LOC100507164 TACR1 SOAT2 ZMAT5 TIAM2 XIAP MFSD11 IRAK4 CTAG2 PSMB10 ETF1 STAM2 STX12 PSD3 MRNIP BCL2A1 SUOX DIAPH2-AS1 CFAP70 ARHGAP35
PIAS1 ISG20L2 GRIK1 F11 SLPI KRT37 ASH1L NR6A1 ZNF276 CIB2 IFNW1 PFDN6 VIPR2 CCDC40 CCT2 OR12D2 PLA2G2E PCDHGB5 SPTBN5 TSHB PRKCQ SERPINA10 CRACDL TINAGL1 OCLM
POM121L2 IL7 VPS50 TRIT1 CUL3 HOXA4 CFB RPS3A SIRT5 PCYT1B POFUT2 LETMD1 SYF2 RBM48 RNF24 DBN1 ASIC1 RGSL1 HCG26 TRIM21 SCO2 SYNE2 FSTL4 PLCH1 HSPA12A
GRK6 TAAR5 KCNN3 SLC9A3 DCLRE1C LTA4H DENND1A NELFE ZNF562 GAST GSN-AS1 GCNT1 TBXA2R LINC02249 ASIC2 GTPBP1 GATA2 GPR88 ZCCHC14 SLC19A4P SOX12 ALDOC CMKLR2 PCDHB6 FERRY3
LOC647070 DHX58 ZKSCAN5 ABCD4 MPV17 TUBB7P TRPM3 ADPRM NOS1 GABPA TRPV5 TCP10L ATP7A GPR45 ZNF493 CREG1 VWA1 RNASET2 AGAP2 RALYL NAT8B RYBP FRMPD1 EPO LOC79999
THRB CYRIB SCN5A FETUB CYRIA GDF11 RNF122 FLRT1 RAP1A EEF2KMT PCLO DDOST PJA1 NPY6RP RARB GNRHR LOC220077 PMS2P4 SMUG1 NAT9 BEAN1 TESPA1 MGAT3 OPRL1 NRXN1
ADGRG3 BABAM1 SERPINA3 TMEM212 SIM1 GPER1 FAM204A ADAM22 RPS23 CD82 GPR68 CZIB WDR70 EPB41L5 MSH3 KMT2D TTC38 ARHGAP32 PDE6B FOXK2 CSF2 OR7E87P ARHGEF18 LOC257152 USP27X
FBXW10B DOP1A DENND2D KLF15 ULBP1 TRIP4 PARVB DNAAF1 ZSCAN32 BMX CCDC134 CNTRL GLTP MUC8 TXNIP MAPK4 TLX2 CARD14 KCND2 C3AR1 CLDN14 GOLGA8G IBA57 ZBTB39 HAO1
CNNM2 F2RL3 SGSM3 OR7C2 KIF17 RAB15 TMEM258 DGCR2 PSMA1 PRSS50 KCNA4 BTN2A3P CST8 SAMHD1 ANKZF1 H2AC15 WIPI1 OMP ZSWIM1 RING1 MATN1 ELP6 SLC7A9 ST8SIA5 SLC5A7

Down-regulated or lower (300):
TMC7 TPSG1 ACSBG2 RNPS1 TASOR2 CORO7 FOXM1 TNFSF10 TIA1 ATAD3A RET DPM2 GLI1 AHCYL1 RPL13P5 PPM1G TACC1 CSNK1G2 B3GNT4 PTPN21 HNMT SYNE1 LOC145678 FNTA PSMB6
UBA6 ANKRD28 TBX19 ACTL7A PEMT PCNP CTNNA3 CDC7 UXS1 PLK4 PPP4C PDE8A MROH9 FLG SRPX2 PNMA2 COX16 CPA1 HMGB1 COL7A1 DDAH2 YBX3 USP39 CD44 TBC1D13
MCPH1 ANXA2 PPP6R1 CINP GTF3C2 CDK13 TMPO IFNA6 SNRPN WDR59 KLF8 BRF2 GPD2 KLHL22 S100A6 MLEC DMP1 JAK3 AXL SMPDL3B ACE SYNJ2 UPP1 PURG UMPS
SETD2 EIF5 HOXB7 GSK3A PID1 CCDC15 LOC399904 EIF4EBP1 NRTN ADRA1B DHRS12 ALOX12B BUB1 RAB11FIP5 OR1A1 ZBTB6 MRPS34 KRT33B PSMB5 LBX1 AKAP4 ARSD TUBGCP2 HGH1 RFPL2
HPN NTN3 STX4 H2BC13 SARS2 C5AR2 PRPS1 TNS2 PAK2 ARMC6 GMEB1 XRCC1 FUT2 GABRB3 LRRC14 ATP6V1B2 LOC254896 UBTF LRRC20 ADD1 RIF1 PEAK1 USP3 PHAF1 PGK2
PAPSS2 FCN2 SLC30A4 ERAP2 LY86 SRRT NPC1L1 SLC7A1 CDC20 ZNF613 EIF4G2 PTBP1 TRAF2 ARPC5L TCEA1 CRTAP DGCR5 DPPA4 RNF8 TIMCC AVP TRPC1 RASAL2 PSMA7 TOP2A
MAPK3 RAI1 CNTNAP2 FUZ ZNF208 TIAL1 ANXA2P1 NAALADL1 SPHK2 BRF1 SFSWAP MSL3 CHRNA6 EMC1 SNORA21 NOL9 SGCD MYO7B ZNHIT6 VAMP2 HIC1 PPP2CB UNG TRIM3 SGF29
SRSF1 IGHV5-78 HJURP ADAMTSL2 CLCF1 ZBTB7A DCAF15 ZNF75D PTK6 SCTR TUBB KPNA2 CRYGC RBBP9 ST8SIA2 TSSK1B SMYD5 POLR2H STX10 CLDN11 ZMYM4 PRDM5 ANKRD2 HUWE1 HAPLN2
MAP6D1 MSH6 POLR3K ENTPD2 ZBTB1 RASA3 HSPB1 MORF4L2 IL17RC IKZF1 ZPR1 KPNA1 U2SURP RPL41 MTMR4 TNFSF8 IGH POTEKP CLTA ARF6 PKP4 OPA1 COTL1 SMARCD1 IPO7
DCAF7 DMAC2 CNIH3 LRRC36 SLC66A3 HMGB3P1 SLC25A11 AFF1 CCNT2 KDM4D LDLRAP1 NCOA3 EIF5A2 DCTN3 CDKN2A-AS1 RAB36 PTPN11 PCDHB17P HSBP1 SS18L1 CTNS DCAF4 PBOV1 PPIEL POLG
PPFIA3 CRX MBOAT7 PIGB SCNN1B NDUFB3 DVL2 ADAMTSL4 ZNF324B TRPC7 LOC57399 LRP1B AVL9 FLJ11710 SERPINB10 POU3F4 ANKRD7 HIVEP3 NRBP1 VWA7 SUCLG2 LIMK1 AOC2 LCT EML4
ZNF35 MID1IP1 ECEL1 PRKN ZCCHC8 GDF15 HAUS5 RS1 SNX5 AMIGO2 CATSPERG ABCF2 CYB561D2 SRSF2 LOC729799 ATXN2L IPO8 EIF2B1 AKAP7 RAF1 PPIC SMG6 HSP90B1 TUBGCP3 PTGDR

Gene set: LPAR5 knockdown 96h A549
